Organism: Homo sapiens
Source: Harmonizome dataset LINCS L1000 CMAP CRISPR Knockout Consensus Signatures
Set type: gene perturbation
Association: gene-gene associations by differential expression of gene A following perturbation of gene B
Measurement: gene expression by L1000 assay

Increased expression (248):
NFATC3, JCHAIN, CD40, CXCL10, WDR7, ARNT2, CDCA4, CXCL9, CXCL13, CCL5, CHN1, TGM2, GZMA, ID1, ORC1, APOBEC3B, SH3BGRL, ADAMDEC1, ARL4A, PLA2G4A, CSRP3, IDO1, HCRT, EIF1AY, CXCL11,
TRIB3, C4BPA, MAD2L1, ZCCHC2, KRT7, CCL19, SFTPB, DMXL2, COL15A1, GNA11, PLA2G7, AKR7A2, C1QA, SFTPA2, CCNB2, SRGN, HSPA4, FGFR2, HLA-DQA1, SRD5A1, TENT4A, ISG15, H2BC5, VTCN1, CNN3,
ADARB1, CST6, HNMT, KRT17, CYP4B1, PDE2A, BTG3, NXN, DUSP5, ABHD3, H1-2, ANO1, SCGB1D2, C1QB, CYP1B1, EXT1, SGMS1, SCGB1A1, TOX3, TYMP, SST, GABRP, TPSAB1, RTL8C, ZNF267,
H2BC9, NR4A2, RAB38, FXYD3, MLPH, XCL1, MAGEB2, UBE2E3, GOLM1, NEDD4L, MRPL13, RPS5, PAPSS1, GZMH, NIT1, FGA, SMCHD1, KDM5D, PTPN4, PRAME, CPA3, NBL1, SNX13, APLP2, PDP1,
CKS1B, FKBP1B, CXCR4, EML4, KAT2B, PI4KA, CHMP5, FASTKD3, EPB41L4B, TMPRSS4, RACGAP1, RIN2, CCNB1, PRSS21, HIC2, TPST2, TNFAIP2, LYST, PNMA1, H2AC8, BAD, GRB7, LUM, CCL13, MRPS30,
ACSL3, ELAPOR1, TFAP2A, MARCO, LRRC40, ENPP2, HAUS3, XK, CCL8, HAT1, TMEM106B, HINT1, IL32, MAPK1, DMBT1, SERPINB9, PRPS2, RANBP1, CTSK, KLRB1, DROSHA, BANK1, GZMB, IL2RB, MTX2,
ASNS, PHACTR2, RAD51AP1, SLC16A1, DUSP2, NFE2L3, MSH2, MCOLN1, THAP12, FGG, CCL18, TXNL1, RNF138, SFTPC, CCR7, TWF1, LTB, RGCC, PBK, ITK, ABCG1, NUP160, SLC6A14, FNDC3A, IL18,
CCN3, G3BP2, BIRC3, PCSK6, CREB3L2, MED17, GLA, MAGEA3, TARS1, UFC1, NIPBL, PIGN, TFEC, ITGB3BP, QDPR, RRP15, ZNF804A, CDK13, CSF2RB, CPOX, DYNLT1, CFD, UXT, CCL4, PRDX4,
CCNJ, ATP5MJ, CD83, WSB2, CD209, UVRAG, MMP12, IL10RA, PAFAH1B1, SHROOM2, DUSP11, IDH1, ILF2, P2RY14, SHC1, TBL1XR1, PPFIBP2, VKORC1, CD55, CD93, LEPR, LSM5, TMEM165, EIF2AK2, MOB4,
HERPUD1, C1orf56, MRPL35, CHKB, SCARB2, CPS1, NAGK, PON2, FKBP11, GTF2B, WFDC1, CLDND1, SMG8, SLC6A8, MIOS, COL4A2, IGSF6, SLFN12, KANSL2, IFI44L, C1orf115, MS4A12, PDCD6

Decreased expression (250):
SSBP2 S100A8 IGFBP5 CXCL12 GLDC LCN2 FHL1 CRYAB SORBS1 CXCL14 ECM1 PRUNE2 TUBB2B SMC1A UCHL1 AEBP1 OPHN1 KCNJ16 THBS4 SRPX OLFML3 HSPB8 MEN1 PFKFB3 CDC20
DPEP1 THBS2 RCAN1 BBOX1 FLRT3 ZMAT3 PXDN S100P FAR2 NRN1 PDZK1 ASPA PCDH9 ATP1A2 VPREB1 GPX3 SRPX2 EEF1A2 RETREG1 NPIPB3 IGLL1 GNAI1 AGT ADM CA12
CFI TIMP4 KCNE4 FAM107A HSPA2 NRCAM BIN1 ARID4A ID4 PNMA2 AUTS2 TSPAN8 LAMP5 ANGPT1 LRP4 CXCL3 C3 DDX11 MFAP3L CLTB MME NID2 RRAGD CDH2 PDZK1IP1
TNIP1 ITM2A POLR2D AOC1 PLIN2 EMP2 MSRB1 KANK1 DNTT SLC16A4 CEMIP PRKD1 LIPG ZIC1 CAPN3 PCSK1N SCD5 CX3CR1 NPY1R ENPEP PELI2 STUB1 AK1 PTHLH S100B
AKAP12 IFRD2 ALDH2 SNCA G0S2 PADI2 NEBL FABP7 SALL1 ADAMTS1 IDH2 TFF1 PRRG1 PPP1R1A TMT1A DDR2 TPM4 ANK2 BAX COQ8A ELOVL2 AREG SERPINB8 ADAMTS5 ASS1
HSPA1A ADAT1 HILPDA BMP7 MMP3 MAP1A AK4 CSRP2 ALDH3A1 LYPD1 CEACAM5 MEG3 PECR PITX3 MGP ANPEP FMO2 SMOX RET THBS1 FBLN5 CARHSP1 MFAP5 DOK5 GAS1
TNFAIP6 ABCA8 POLR2I PLN QPRT ATP1B2 SMAGP S100A9 ASCL1 ZNF91 PAM PLLP HOXC6 PLIN3 ABHD6 DES ZSCAN18 SPRY2 RNASET2 PAMR1 ELOVL1 AOX1 DDIT4 GAP43 IGSF1
TMEM47 ACSS3 IGFBP6 UGT2B28 MAST4 LRRC17 SEMA5A CDH6 BHLHE41 PLAAT3 ANGPTL2 RBPMS LAT2 PI3 EMX2 CELF2 IGFBP3 CAND2 S100A11 DKK3 SLN CD300A CRISPLD2 MAL IER3
COL9A3 TMOD1 LHFPL6 HTRA1 NDRG1 LAMB1 COPZ2 PCOLCE2 STIMATE FBN2 TRAF3IP2 HNRNPH1 MEGF8 COLEC12 LTF HBB FILIP1L SORBS3 SPON1 SCG5 KHDRBS3 TNC F2RL1 ARHGDIB PYGB
CALCOCO2 TWIST1 SNHG32 CTSD TNMD PLP1 MSLN SLC47A1 TNFAIP3 SH3BGR MVP PMP2 CPVL MEF2C FMO1 ADRA2A SFRP1 RNF167 CD9 MKNK2 ADD3 SERPINA5 SEMA3B CCND3 ALOX15B

Gene set: IL23R
interleukin 23 receptor. The protein encoded by this gene is a subunit of the receptor for IL23A/IL23. This protein pairs with the receptor molecule IL12RB1/IL12Rbeta1, and both are required for IL23A signaling. This protein associates constitutively with Janus kinase 2 (JAK2), and also binds to transcription activator STAT3 in a ligand-dependent manner. [provided by RefSeq, Jul 2008] (NCBI Entrez Gene Database, 149233)
Link: https://ncbi.nlm.nih.gov/gene/149233
